Gene set: SA-1462738
Species: Homo sapiens
Database: Enrichr library LINCS L1000 Chem Pert Consensus Sigs
Set type: genes differentially expressed after treatment with a drug or compound
Resource: https://maayanlab.cloud/sigcom-lincs/#/Download

Up-regulated or higher (245):
CPB2, CPS1, MAOB, OLFM4, NADK, OGFOD3, CASP10, AKR1C2, LGALS3, TMPRSS3, ANXA4, RAC2, CHST2, IL27RA, LAP3, TPSAB1, TMPO, AHSG, ALDH3A2, PRPS2, DDAH1, IRF9, COL9A3, CYP3A7, MAGEA12,
PDLIM4, FGL1, GDF15, CCL19, ITGBL1, NFATC3, APOD, TAP1, ID1, HMGN3, AFP, NINL, CXCL11, C5, LPAR6, NKX3-1, PPOX, TF, CEACAM1, DENND1B, CEACAM5, YTHDF1, C4BPB, KRT23, HLA-DMA,
KLK11, RNF43, LRRC47, ITIH2, PIP5K1C, SAA4, DCTD, MEIS2, CDC25B, EML3, ASGR2, ABCC1, FGFR3, TCF4, JCHAIN, ANPEP, NQO1, ACAT2, NXN, COBLL1, CHMP4A, GSAP, SH3BP4, CCR5, ATP7B,
AKR1C1, APOH, CD38, TBC1D9, BECN1, SORBS2, OSBPL10, LYZ, NTS, AZGP1, HNRNPD, MBNL2, GABRP, CARD10, USP1, CP, ETV4, CXCL9, ZMPSTE24, FAM171A1, HLA-DQA1, PTGES, COL16A1, ROBO1, ALB,
ZDHHC4, LGALS8, UBE3B, SFTPA2, SUOX, FOXF2, SKAP1, MINPP1, NFE2L3, AMBP, HLF, COCH, IL2RG, OGFRL1, EPB41L4B, ANKMY2, FBP1, LY6E, GNE, CCL20, FUT8, CNPY3, ST6GAL1, SOX9, GSTA1,
APOM, RBP4, LGALS2, APOB, PTPN3, ITGA6, CDKN1B, FGA, KRT5, MDK, MNAT1, PIR, AMIGO2, SYNM, HLA-DPB1, FBXO21, CES1, ANG, FMO3, EPCAM, IGFBP1, ERBB4, IDO1, PAH, ARL4A,
ALCAM, PRPF4, SLC6A12, EFR3A, GALC, TM4SF1, RRBP1, KRT15, SERPINA7, PLA1A, PAPSS1, TGFBI, CFI, GUSB, EPHX2, DEFB1, CD74, AKR1C3, ARHGEF3, APOC1, TMSB15A, NMU, APOA2, ASGR1, ADA2,
PERP, MAGEB2, VTCN1, PLPP2, AQP3, PYGB, GPX2, ELF5, NR2F1, HMG20B, PDGFC, IFI30, NEFH, PCP4, TGFB3, CD8A, SLC47A1, LGR5, SORD, RELN, NCAPD3, ZGPAT, SP140L, C4BPA, CCN2,
LRP5, SUPV3L1, CX3CL1, LSM5, KRT14, KRT17, ADRM1, PLCB1, FXYD2, MLPH, CKB, FKBP9, EGFL6, ADH5, WFDC2, MSMB, NID1, CCR2, CXCL10, NQO2, RBBP8, DMD, TBC1D9B, TNFSF10, MKNK1,
WLS, DMBT1, DDX11, TMC5, TGM2, CYP4B1, TBL1X, CTH, TRIM29, BTBD3, SCGB1A1, TPSB2, SERPINA1, MAGEA6, COL4A6, FGG, CBFA2T2, LDOC1, MAGEA3, SLC6A14

Down-regulated or lower (244):
DDX21, GFPT2, NT5C2, NRIP1, EREG, TNNI1, ESRP1, F13A1, MRPS16, CHGA, PARP2, KLK6, RAB25, MAGT1, SHOC2, G3BP1, SCRG1, AKR1B10, PLXNC1, DHRS2, PEG3, BMP2, CNR1, PLAUR, ADAMTS5,
NAMPT, GALNT3, HSPB8, ATF1, BNC2, UFM1, HILPDA, NRCAM, SLC2A5, SELENOT, TSC22D3, RADX, TCL1A, SLC1A3, MYOZ2, NFASC, LYPLA1, GPNMB, PRR5L, GCG, ZNF165, ARL8B, WT1, MYLIP, TASOR2,
DNAJB1, MBP, ENPP4, CHI3L2, MFAP5, NRN1, NEFM, PMP2, JAM2, SPINK2, KLHL41, SMPDL3A, KLF10, XPO7, GATM, CD164, CFD, COL15A1, SPARCL1, QKI, PLS3, NKX2-2, SPON1, GPM6B, SPINK1,
CLCA1, MPO, ABLIM1, FUT9, KHDRBS3, CHGB, NUP58, GAS1, DLD, NAP1L2, SLC26A2, SCG3, CD81, ACKR3, HSPA2, EDN3, SAP18, TCEAL2, LRRFIP1, CAMK2N1, SCG5, TNNI2, FGF9, EGR3, CKS2,
LAT2, CLDN8, CCNG1, RHOBTB3, PNMA2, KRT20, CYP26B1, ANK2, RGS13, SELENOP, HOPX, S100A9, TPM3, ENPP2, HEPH, UPP1, CDC20, MYL1, SCG2, TMEM255A, DKK2, HSD17B2, MMP9, HEG1, S100A8,
UBL3, ABCA1, EIF3E, RASSF2, PGAM1, DNAJB9, SPRR3, ABCA8, S100A14, RGS5, C1S, CNIH3, CA4, MMP3, PFKFB3, ACTA1, CLEC11A, S100P, CLCA4, PDLIM2, PI3, PCSK1, MARCKS, TNNT1, SPARC,
KRT7, OLFML2A, TMEM100, SRPX2, FABP7, PIM1, GNL3, TNFAIP6, S100A7, SI, AQP8, MGST3, MAP7, EMP1, CAP2, OLFML2B, TENT5A, ZG16, SLN, ADA, RNASE2, CRISP3, BEX4, FBXO11, LEFTY1,
UQCRC2, STAR, PTPRD, VLDLR, GALNT7, ADAMDEC1, CLDN7, MYL2, HIGD1A, BAALC, CD22, SLC25A37, GOLGA8A, PER2, EPB41L3, ZIC1, PPIF, APOBEC3A, RNASE1, MFAP4, PLAU, RARRES1, PADI2, SLC1A1, ATF3,
ARL14, ZNF91, APLNR, TEX10, GALNT12, PLPPR4, GPX3, ADM, POLR2K, UGT2B17, CXCL12, ZEB2, RAP2A, NAP1L3, TKT, FCGBP, DTX4, DNAJB4, TYRP1, PLP1, SAT1, NPRL2, ASPA, PLA2G2A, LMO2,
LHFPL6, COL6A2, MS4A12, SLC2A10, SLC39A14, RPS26, PTCH1, TSPAN5, MS4A4A, ZMIZ1, F3, SEMA6A, QRSL1, RIOK3, SLC26A3, MYOT, IGBP1, CHMP2B, MGAT4A
